# PLTP

Organism: Homo sapiens
Source: Harmonizome dataset CM4AI KOLF21J CRISPRi Gene Perturbation Atlas
Set type: gene perturbation
Association: gene-gene perturbation associations by differential expression of gene A following perturbation of gene B
Measurement: gene expression by RNA-seq

phospholipid transfer protein. The protein encoded by this gene is one of at least two lipid transfer proteins found in human plasma. The encoded protein transfers phospholipids from triglyceride-rich lipoproteins to high density lipoprotein (HDL). In addition to regulating the size of HDL particles, this protein may be involved in cholesterol metabolism. At least two transcript variants encoding different isoforms have been found for this gene. [provided by RefSeq, Jul 2008] (NCBI Entrez Gene Database, 5360)

Increased expression (236):
SLC6A1, APOA5, NPC1L1, ABO, NBPF8, CHI3L2, EPHA5, NWD2, CTF1, THPO, LAPTM5, TP53INP2, LAMB4, GRAPL, RNF222, USP26, PCDH8, AZGP1, KLRK1, COPZ2, SCN2B, TMEM121, DSG3, AVPR2, C12orf71,
SLC23A3, TAL2, OR10A4, NEU4, C6orf58, C8orf48, ATOH8, HMX3, NEUROD4, GREM1, GALNT5, GALNT9, POPDC2, GPRC5D, KCNK16, MMP12, MS4A12, KRTAP13-4, WFDC11, CRYAA, CHRNB2, GPAT2, STOML3, STAP1, IL23R,
RHOB, RHOJ, HEPACAM, EPCIP, CXCL13, SLC2A7, SMPX, TMEM40, XKR3, GPR37L1, GATA3, LRRC72, MFRP, ST6GALNAC2, SEPTIN14, CPNE8-AS1, H2BK1, ARMH2, TMEM225B, ANKRD40CL, CYREN, DEPP1, STING1, TLE7, BLNK,
C7orf57, ATP2B3, FAM3D, TBX22, WEE2, COL19A1, FOLR1, CD274, EGFLAM, PCDHGA9, MAP3K7CL, LBHD1, CPNE6, CDK5R2, SLC12A3, MYOC, KLRF2, IL5, CACNA1S, DSG1, ITK, RAB44, WDR87, HBE1, CD5L,
NPBWR1, APOC4, GABRR3, FAM209A, P2RY13, MUC13, VWA3B, FAM177B, SULT2A1, SLC6A17, ERICH4, RGS11, OPRK1, RGSL1, CTAGE4, PRM1, UGT2B17, HHLA2, ANKS4B, CATIP, KLK6, OTOP1, NCR3, PHGR1, TYR,
NPY2R, ZPBP, GSDMA, ITGAD, RETN, CDH17, SIGLEC15, LRRC15, UTS2B, OR51M1, MESP2, SLC4A1, SULT1E1, AGAP2, PLA2G12B, ITGAL, CH25H, AMER3, TBC1D21, DBX2, MFSD6L, KRT16, TMEM86A, CD8B, LAMP3,
SMIM22, TFAP2A, PCDHGB1, GAL3ST2, TFAP2D, ST18, RHAG, ZNF534, ADGRF4, UBB, FADS6, MYF5, FGF20, ZAR1L, HUWE1, WDR26, SERF1A, HDGFL3, DOC2B, CASR, LRRC39, POMT2, POU5F1B, FAT3, NPTN,
SUMF2, KCNN2, SMAP1, AOPEP, SEC61B, ZNHIT1, ARFGEF1, FBXO7, ELOVL4, PCDH15, RIMS2, ANTKMT, ZNF571, TAC4, KIF1C-AS1, CDHR1, CX3CL1, FBL, MRI1, APRT, VWC2L, ATP10B, ENTREP2, ISG20L2, GOLIM4,
HCRTR1, PCGF5, POP1, TSPYL4, PPIL6, OCRL, HRAS, USP34, E2F7, CYFIP2, GCHFR, VEPH1, ENOSF1, ZNF236, ATP13A2, WDR11, ZHX2, YEATS2, NMB, KIF23, SWSAP1, VCAN, EBPL, THOC3, SP8,
HSD17B10, CADM2, DUS2, TMEM63A, RPUSD4, MARCHF3, QPCT, EMC7, ORAI1, H2BC9, SYNGR1

Decreased expression (115):
- PRRT1 (proline rich transmembrane protein 1)
- HYPK (huntingtin interacting protein K)
- KCNJ11 (potassium inwardly rectifying channel subfamily J member 11)
- ZNF575 (zinc finger protein 575)
- COL5A3 (collagen type V alpha 3 chain)
- C2CD2L (C2CD2 like)
- ZNF582 (zinc finger protein 582)
- PLTP (phospholipid transfer protein)
- SLC49A3 (solute carrier family 49 member 3)
- TSNAXIP1 (translin associated factor X interacting protein 1)
- CBFA2T3 (CBFA2/RUNX1 partner transcriptional co-repressor 3)
- CA7 (carbonic anhydrase 7)
- ABCG8 (ATP binding cassette subfamily G member 8)
- RASSF10 (Ras association domain family member 10)
- ACOT12 (acyl-CoA thioesterase 12)
- ABCD1 (ATP binding cassette subfamily D member 1)
- TMPRSS12 (transmembrane serine protease 12)
- IDUA (alpha-L-iduronidase)
- HCST (hematopoietic cell signal transducer)
- KCNE4 (potassium voltage-gated channel subfamily E regulatory subunit 4)
- TIE1 (tyrosine kinase with immunoglobulin like and EGF like domains 1)
- ZNF804B (zinc finger protein 804B)
- KRT222 (keratin 222)
- CHRNG (cholinergic receptor nicotinic gamma subunit)
- PRH2 (proline rich protein HaeIII subfamily 2)
- PTPN20 (protein tyrosine phosphatase non-receptor type 20)
- FBXL22 (F-box and leucine rich repeat protein 22)
- UBE2QL1 (ubiquitin conjugating enzyme E2 QL1)
- C1QTNF12 (C1q and TNF related 12)
- CFAP99 (cilia and flagella associated protein 99)
- LOC124902436 (talanin)
- SLC6A2 (solute carrier family 6 member 2)
- BHLHA15 (basic helix-loop-helix family member a15)
- TMEM141 (transmembrane protein 141)
- LANCL2 (LanC like glutathione S-transferase 2)
- PGF (placental growth factor)
- LRRC3 (leucine rich repeat containing 3)
- PSMF1 (proteasome inhibitor subunit 1)
- FBXW12 (F-box and WD repeat domain containing 12)
- RGS7 (regulator of G protein signaling 7)
- RPL23 (ribosomal protein L23)
- EP400 (E1A binding protein p400)
- PDIA4 (protein disulfide isomerase family A member 4)
- AXDND1 (axonemal dynein light chain domain containing 1)
- SDS (serine dehydratase)
- GPR155 (G protein-coupled receptor 155)
- ZNF549 (zinc finger protein 549)
- ADISSP (adipose secreted signaling protein)
- TMEM240 (transmembrane protein 240)
- SPOCK2 (SPARC (osteonectin), cwcv and kazal like domains proteoglycan 2)
- CRYGS (crystallin gamma S)
- PTRH2 (peptidyl-tRNA hydrolase 2)
- NANOGP8 (Nanog homeobox retrogene P8)
- PROSER1 (proline and serine rich 1)
- NMT1 (N-myristoyltransferase 1)
- ZNF878 (zinc finger protein 878)
- HNRNPUL1 (heterogeneous nuclear ribonucleoprotein U like 1)
- STAT5A (signal transducer and activator of transcription 5A)
- METTL18 (methyltransferase 18, RPL3 N3(tau)-histidine)
- BICRA (BRD4 interacting chromatin remodeling complex associated protein)
- COL1A1 (collagen type I alpha 1 chain)
- FES (FES proto-oncogene, tyrosine kinase)
- SMARCA2 (SWI/SNF related BAF chromatin remodeling complex subunit ATPase 2)
- ZNF771 (zinc finger protein 771)
- LIX1L (limb and CNS expressed 1 like)
- ARSJ (arylsulfatase family member J)
- MPC1 (mitochondrial pyruvate carrier 1)
- AP1M2 (adaptor related protein complex 1 subunit mu 2)
- TIMM17A (translocase of inner mitochondrial membrane 17A)
- EMC10 (ER membrane protein complex subunit 10)
- ERN2 (endoplasmic reticulum to nucleus signaling 2)
- STYX (serine/threonine/tyrosine interacting protein)
- GYS1 (glycogen synthase 1)
- PNMA6A (PNMA family member 6A)
- LATS2 (large tumor suppressor kinase 2)
- KCMF1 (potassium channel modulatory factor 1)
- MYH3 (myosin heavy chain 3)
- CEL (carboxyl ester lipase)
- USP50 (ubiquitin specific peptidase 50)
- SLC47A2 (solute carrier family 47 member 2)
- BRIX1 (biogenesis of ribosomes BRX1)
- STARD4 (StAR related lipid transfer domain containing 4)
- TRAP1 (TNF receptor associated protein 1)
- SSR2 (signal sequence receptor subunit 2)
- NRIP3 (nuclear receptor interacting protein 3)
- SBNO2 (strawberry notch homolog 2)
- PRKAR1B (protein kinase cAMP-dependent type I regulatory subunit beta)
- CHGB (chromogranin B)
- SLC39A11 (solute carrier family 39 member 11)
- SURF4 (surfeit 4)
- ADCY8 (adenylate cyclase 8)
- SELENOK (selenoprotein K)
- AP4E1 (adaptor related protein complex 4 subunit epsilon 1)
- WASHC1 (WASH complex subunit 1)
- CCDC142 (coiled-coil domain containing 142)
- SLC17A5 (solute carrier family 17 member 5)
- ZNF75A (zinc finger protein 75A)
- NLGN2 (neuroligin 2)
- MAGED2 (MAGE family member D2)
- PHC3 (polyhomeotic homolog 3)
- CHGA (chromogranin A)
- PLEKHG4B (pleckstrin homology and RhoGEF domain containing G4B)
- PCSK4 (proprotein convertase subtilisin/kexin type 4)
- MIPEP (mitochondrial intermediate peptidase)
- SLC19A2 (solute carrier family 19 member 2)
- CACNB2 (calcium voltage-gated channel auxiliary subunit beta 2)
- EOGT (EGF domain specific O-linked N-acetylglucosamine transferase)
- CDC42 (cell division cycle 42)
- JRK (Jrk helix-turn-helix protein)
- SUPT16H (SPT16 homolog, facilitates chromatin remodeling subunit)
- EHD1 (EH domain containing 1)
- LRRFIP1 (LRR binding FLII interacting protein 1)
- PRKCD (protein kinase C delta)
- GFRA1 (GDNF family receptor alpha 1)
- DMXL2 (Dmx like 2)
